Clonidine (hydrochloride)_NCI-H2122
Homo sapiens, Harmonizome dataset Tahoe Therapeutics Tahoe 100M Perturbation Atlas

Clonidine (hydrochloride) perturbation in NCI-H2122 cell line (Tahoe Therapeutics)

Set type: drug perturbation
Association: gene-drug perturbation associations by differential expression of gene following drug perturbation
Measurement: gene expression by RNA-seq

Increased expression (100):
- SAMD4A (sterile alpha motif domain containing 4A)
- ITGA2 (integrin subunit alpha 2)
- LAMB3 (laminin subunit beta 3)
- MYO1E (myosin IE)
- IFIT2 (interferon induced protein with tetratricopeptide repeats 2)
- PPP1R15A (protein phosphatase 1 regulatory subunit 15A)
- KYNU (kynureninase)
- IMMP2L (inner mitochondrial membrane peptidase subunit 2)
- MAST4 (microtubule associated serine/threonine kinase family member 4)
- LAMC2 (laminin subunit gamma 2)
- RSAD2 (radical S-adenosyl methionine domain containing 2)
- TNFAIP8 (TNF alpha induced protein 8)
- FNDC3B (fibronectin type III domain containing 3B)
- PHLDB2 (pleckstrin homology like domain family B member 2)
- NR3C1 (nuclear receptor subfamily 3 group C member 1)
- MYH9 (myosin heavy chain 9)
- FN1 (fibronectin 1)
- DDX60 (DExD/H-box helicase 60)
- LIMCH1 (LIM and calponin homology domains 1)
- FMN1 (formin 1)
- F3 (coagulation factor III, tissue factor)
- GRB10 (growth factor receptor bound protein 10)
- PRELID2 (PRELI domain containing 2)
- RIGI (RNA sensor RIG-I)
- MCL1 (MCL1 apoptosis regulator, BCL2 family member)
- GRAMD1B (GRAM domain containing 1B)
- SMAD3 (SMAD family member 3)
- IFIT3 (interferon induced protein with tetratricopeptide repeats 3)
- DOCK5 (dedicator of cytokinesis 5)
- IFIT1 (interferon induced protein with tetratricopeptide repeats 1)
- LOC112694756 (uncharaterized LOC112694756)
- MAGI2 (membrane associated guanylate kinase, WW and PDZ domain containing 2)
- IGF1R (insulin like growth factor 1 receptor)
- LAMA4 (laminin subunit alpha 4)
- OASL (2'-5'-oligoadenylate synthetase like)
- ATP2C2 (ATPase secretory pathway Ca2+ transporting 2)
- SDC4 (syndecan 4)
- MXD1 (MAX dimerization protein 1)
- FNDC3A (fibronectin type III domain containing 3A)
- BACE2 (beta-secretase 2)
- ASPH (aspartate beta-hydroxylase)
- ARHGAP5 (Rho GTPase activating protein 5)
- PPP2R2C (protein phosphatase 2 regulatory subunit Bgamma)
- PLAUR (plasminogen activator, urokinase receptor)
- IRAK2 (interleukin 1 receptor associated kinase 2)
- SH3KBP1 (SH3 domain containing kinase binding protein 1)
- MAML3 (mastermind like transcriptional coactivator 3)
- HOOK2 (hook microtubule tethering protein 2)
- PAG1 (phosphoprotein membrane anchor with glycosphingolipid microdomains 1)
- BMAL2 (basic helix-loop-helix ARNT like 2)
- B4GALT5 (beta-1,4-galactosyltransferase 5)
- PFKP (phosphofructokinase, platelet)
- HSP90AB1 (heat shock protein 90 alpha family class B member 1)
- KLC1 (kinesin light chain 1)
- HIVEP3 (HIVEP zinc finger 3)
- DCBLD2 (discoidin, CUB and LCCL domain containing 2)
- ARB2A (ARB2 cotranscriptional regulator A)
- USP53 (ubiquitin specific peptidase 53)
- DTNA (dystrobrevin alpha)
- CRIM1 (cysteine rich transmembrane BMP regulator 1)
- RBM47 (RNA binding motif protein 47)
- RIMKLB (ribosomal modification protein rimK like family member B)
- AFF1 (ALF transcription elongation factor 1)
- LAMC1 (laminin subunit gamma 1)
- OSMR (oncostatin M receptor)
- IFIH1 (interferon induced with helicase C domain 1)
- EXT1 (exostosin glycosyltransferase 1)
- RAD51B (RAD51 paralog B)
- MSN (moesin)
- SOD2 (superoxide dismutase 2)
- EGFR (epidermal growth factor receptor)
- KIAA1328 (KIAA1328)
- GRAMD2B (GRAM domain containing 2B)
- CADM1 (cell adhesion molecule 1)
- HILPDA (hypoxia inducible lipid droplet associated)
- MGAT5 (alpha-1,6-mannosylglycoprotein 6-beta-N-acetylglucosaminyltransferase)
- KRT17 (keratin 17)
- ZC3HAV1 (zinc finger CCCH-type containing, antiviral 1)
- CHST15 (carbohydrate sulfotransferase 15)
- NFKB1 (nuclear factor kappa B subunit 1)
- APP (amyloid beta precursor protein)
- FLNB (filamin B)
- BIRC3 (baculoviral IAP repeat containing 3)
- SEC24A (SEC24 homolog A, COPII component)
- NFKBIZ (NFKB inhibitor zeta)
- CALU (calumenin)
- METTL15 (methyltransferase 15, mitochondrial 12S rRNA N4-cytidine)
- GPC6 (glypican 6)
- GLS2 (glutaminase 2)
- SIPA1L1 (signal induced proliferation associated 1 like 1)
- AKAP12 (A-kinase anchoring protein 12)
- CEMIP (cell migration inducing hyaluronidase 1)
- RND3 (Rho family GTPase 3)
- PFKFB4 (6-phosphofructo-2-kinase/fructose-2,6-biphosphatase 4)
- AFF4 (ALF transcription elongation factor 4)
- IGFBP5 (insulin like growth factor binding protein 5)
- SEMA3C (semaphorin 3C)
- TENM3 (teneurin transmembrane protein 3)
- NSD1 (nuclear receptor binding SET domain protein 1)
- TXNIP (thioredoxin interacting protein)

Decreased expression (100):
- MMAB (metabolism of cobalamin associated B)
- SLC7A2 (solute carrier family 7 member 2)
- GAPDH (glyceraldehyde-3-phosphate dehydrogenase)
- PTMA (prothymosin alpha)
- RPS6 (ribosomal protein S6)
- GPCPD1 (glycerophosphocholine phosphodiesterase 1)
- LMO7 (LIM domain 7)
- ATOSA (atos homolog A)
- IGFBP3 (insulin like growth factor binding protein 3)
- HSP90B1 (heat shock protein 90 beta family member 1)
- ERO1A (endoplasmic reticulum oxidoreductase 1 alpha)
- RPS25 (ribosomal protein S25)
- MUC16 (mucin 16, cell surface associated)
- VIM (vimentin)
- RPL37A (ribosomal protein L37a)
- TMSB10 (thymosin beta 10)
- SCD (stearoyl-CoA desaturase)
- RIOK3 (RIO kinase 3)
- RPL31 (ribosomal protein L31)
- NDRG1 (N-myc downstream regulated 1)
- FTL (ferritin light chain)
- POTEF (POTE ankyrin domain family member F)
- RPL35A (ribosomal protein L35a)
- RAB11FIP1 (RAB11 family interacting protein 1)
- SLC38A1 (solute carrier family 38 member 1)
- TPT1 (tumor protein, translationally-controlled 1)
- CTNNB1 (catenin beta 1)
- RPS19 (ribosomal protein S19)
- STAT6 (signal transducer and activator of transcription 6)
- LDHA (lactate dehydrogenase A)
- RPL19 (ribosomal protein L19)
- KLF5 (KLF transcription factor 5)
- CD55 (CD55 molecule (Cromer blood group))
- THOC2 (THO complex subunit 2)
- NCOA3 (nuclear receptor coactivator 3)
- RPL15 (ribosomal protein L15)
- RPLP0 (ribosomal protein lateral stalk subunit P0)
- HSP90AA1 (heat shock protein 90 alpha family class A member 1)
- RPLP1 (ribosomal protein lateral stalk subunit P1)
- EIF1 (eukaryotic translation initiation factor 1)
- HMGCS1 (3-hydroxy-3-methylglutaryl-CoA synthase 1)
- CAPN2 (calpain 2)
- EPS8 (EGFR pathway substrate 8, signaling adaptor)
- PSD3 (pleckstrin and Sec7 domain containing 3)
- S100A8 (S100 calcium binding protein A8)
- RPL23 (ribosomal protein L23)
- ANXA1 (annexin A1)
- FDPS (farnesyl diphosphate synthase)
- RPL9 (ribosomal protein L9)
- RPS13 (ribosomal protein S13)
- BRWD1 (bromodomain and WD repeat domain containing 1)
- ATXN2 (ataxin 2)
- GPBP1 (GC-rich promoter binding protein 1)
- RALA (RAS like proto-oncogene A)
- TCF7L2 (transcription factor 7 like 2)
- CALR (calreticulin)
- RPS29 (ribosomal protein S29)
- DENND1A (DENN domain containing 1A)
- LGALS3 (galectin 3)
- H3-3B (H3.3 histone B)
- PITPNC1 (phosphatidylinositol transfer protein cytoplasmic 1)
- SREBF2 (sterol regulatory element binding transcription factor 2)
- JMJD1C (jumonji domain containing 1C)
- BMPR2 (bone morphogenetic protein receptor type 2)
- ARID4B (AT-rich interaction domain 4B)
- RPLP2 (ribosomal protein lateral stalk subunit P2)
- TOP1 (DNA topoisomerase I)
- PPP2R2A (protein phosphatase 2 regulatory subunit Balpha)
- TRA2A (transformer 2 alpha homolog)
- KMT2E (lysine methyltransferase 2E (inactive))
- AGAP1 (ArfGAP with GTPase domain, ankyrin repeat and PH domain 1)
- MYO6 (myosin VI)
- ZCCHC7 (zinc finger CCHC-type containing 7)
- PDE4D (phosphodiesterase 4D)
- SF3B2 (splicing factor 3b subunit 2)
- TAX1BP1 (Tax1 binding protein 1)
- EZR (ezrin)
- ANKHD1 (ankyrin repeat and KH domain containing 1)
- MKLN1 (muskelin 1)
- FOXO3 (forkhead box O3)
- P4HA1 (prolyl 4-hydroxylase subunit alpha 1)
- NACA (nascent polypeptide associated complex subunit alpha)
- HLA-B (major histocompatibility complex, class I, B)
- MYOF (myoferlin)
- MTUS1 (microtubule associated scaffold protein 1)
- RPS20 (ribosomal protein S20)
- RPL11 (ribosomal protein L11)
- PPP6R3 (protein phosphatase 6 regulatory subunit 3)
- CLINT1 (clathrin interactor 1)
- RPL12 (ribosomal protein L12)
- RPS12 (ribosomal protein S12)
- FNBP1L (formin binding protein 1 like)
- RPL7 (ribosomal protein L7)
- TMEM41B (transmembrane protein 41B)
- RBPJ (recombination signal binding protein for immunoglobulin kappa J region)
- ABHD17C (abhydrolase domain containing 17C, depalmitoylase)
- RPL36A (ribosomal protein L36a)
- GARS1 (glycyl-tRNA synthetase 1)
- EPSTI1 (epithelial stromal interaction 1)
- SMG7 (SMG7 nonsense mediated mRNA decay factor)
